# CSNK1G2 knockdown 96h HCC515

Organism: Homo sapiens
Source: Enrichr library L1000 Kinase and GPCR Perturbations
Set type: genes differentially expressed after knockdown, knockout, mutation or overexpression of the named gene
Resource: https://clue.io/

Up-regulated or higher (300):
AACS, AASS, ABCB8, ABCD4, ABHD6, ACR, ACTL7A, ADAM22, ADRA1A, ADRB1, AIPL1, AKAP1, ALDH8A1, ALKBH1, ANKRD53, AP1G2, AP2A2, AP4S1, APBA1, APOL2, ASCL1, ATXN7L3B, B3GALT1, B4GALT7, BAIAP2L2,
BANF1, BBS9, BCAM, BCL3, BRD1, BTBD7, BYSL, C14ORF56, C22orf46P, CABYR, CACNA2D1, CACNG2, CARD8, CBLB, CCDC106, CCDC81, CCR8, CD22, CDH20, CDH6, CDHR5, CDK17, CDK5RAP3, CDK6, CDR1,
CFAP70, CGRRF1, CHRNA6, CHRNB1, CIZ1, CLCN2, CLDN15, CLSTN3, CNOT8, CORO7, CPLANE1, CPLX2, CPSF1, CRACDL, CRH, CRIP1, CS, CYB5B, CYTH4, DAAM1, DGKE, DHDDS, DHX30, DIXDC1, DLGAP4,
DNAH17, DNAJC28, DOCK5, DOK1, DYNC2LI1, ELAVL1, ELSPBP1, ERG28, EVI5, FAAP100, FAM182A, FBXW10B, FGA, FGF8, FOXN2, FRAS1, GABARAPL3, GIPR, GIT1, GJC2, GLP2R, GNAI3, GOLIM4, GPATCH2L, GPR4,
GRK1, GRM2, GRM3, H1-1, H1-3, H2AC17, H2BC13, HAB1, HACD1, HCG4B, HES2, HOXA4, ICMT, IFT20, IGH, INSL6, IQCC, KCNC1, KCNH1, KCNIP2, KIAA0087, KIF25-AS1, KIF26B, KNL1, LARGE1,
LCAT, LGALS13, LILRB3, LILRP2, LOC100506162, LOC729799, LPAR4, LRRC59, LSS, LTB4R, LY6G6D, LZTS1, MACIR, MAGEB3, MAGEF1, MAGEH1, MAGEL2, MAP1S, MAP3K7, MARCHF5, MGC2752, MIP, MIR622, MLLT10, MMP3,
MOGS, MRPL22, MSI1, MYH14, MYO15B, MYOD1, MZF1, NAT9, NBEAL2, NBL1, NDST3, NEK9, NMT1, NOCT, NPFF, NPY4R, OCLM, OLA1, OLFML1, OMD, OR7E19P, OSBPL7, OTUB2, OTUD7B, OXCT2,
P2RX3, PARP2, PBRM1, PCDHB17P, PCDHB3, PCYT2, PDPR, PDX1, PEF1, PF4V1, PGAP1, PHF10, PHYHIP, PI15, PML, PMS2P4, PMS2P5, PNPLA3, POFUT2, POLH, POLI, POLR2G, POLR2I, POU3F4, PPIAL4A,
PPM1G, PPP2R1A, PRDM9, PREX2, PRKACG, PRKCSH, PRKN, PRSS23, PSMC5, PVT1, QPCTL, RAB40A, RAB9BP1, RASSF8, RBCK1, RBFA, RBFOX1, RBMS2, RESF1, RFXAP, RGS12, RGS14, RIGI, RIPOR1, RPGRIP1,
RRBP1, RRM1, RS1, RUNX2, RWDD2A, SEMA3G, SEPTIN11, SERPINB7, SF3B2, SIVA1, SLC16A2, SLC19A1, SMG6, SNRPA1, SOCS7, SOX12, SPATA1, SPATA31C2, SPATA6, SPOCK3, SREK1IP1, SUPT6H, SYNC, TAF4B, TAFAZZIN,
TAS2R9, TBR1, TCF12, TCP10L3, TENM4, TGIF2, TIGD6, TIMM8A, TMEM39A, TMEM97, TNFRSF9, TNNT3, TONSL, TP53I3, TRIP6, TRPM1, TSEN34, TSKS, TTC3, UBE3A, UBTF, UBXN2B, ULK4, USP29, VPS39,
WFDC8, WNT7A, YIPF1, YY2, ZBED4, ZCCHC4, ZFP37, ZIC4, ZKSCAN5, ZKSCAN7, ZNF132, ZNF197, ZNF205-AS1, ZNF214, ZNF227, ZNF329, ZNF334, ZNF337, ZNF460, ZNF480, ZNF493, ZNF606, ZNF8, ZXDB, ZXDC

Down-regulated or lower (300):
ANKRD34C, CLIC4, LMX1B, PRMT8, GLRA2, LPA, RFPL3, RPL37, CYB561D2, LHX2, EXOSC7, LOC100130331, CRYBB3, GGTLC2, FGF9, RAB5C, UBE2I, NDUFA2, IMPG2, RPL23A, SLC4A1, ELP4, DNMT3B, RPL39, LAMA1,
SERINC1, CENPQ, VPS13D, CLEC10A, GSTT4, ANKMY2, CLNS1A, RPS16, TRIM33, VIM, TMEM183A, FOXO3, KLK15, USP9X, LINC00588, SOX13, LRRC20, BTN2A3P, USH1C, AGT, RPS23, PIWIL1, GRB14, RPLP0, LOC100130354,
RBM4, FICD, SLC25A14, ATG13, TGFA, NRF1, ZHX3, F12, RAD54L2, TMC7, DLST, RPS27, RASGRF1, PARP16, VCX2, KCNJ10, TBC1D22B, OLIG2, NUDT15, PTPRT, SYNJ1, FAU, ADAMTS8, PIGT, GP1BA,
TIGAR, IMPG1, IER3, BTBD18, TEDAR, TNPO2, MRPL35, KIAA1654, IFNA6, PDE6G, OR3A2, ZNF385D, CSDC2, FARS2, RPS10, VTI1B, FLJ13224, CAV2, FGR, CNKSR2, GEMIN7, MAGEA5P, PTGES2, H1-6, IGKV1D-8,
LRRC19, TMEM121, KCNA3, SHANK2, INO80D, CASZ1, MORC3, HSD3B2, ADGRV1, TUBA4B, C1orf116, TFDP3, NOC3L, PPP6R3, TTF1, KCNV1, DTNA, TCF7, UBE3B, TP53TG5, PRG4, ENOX2, RMND5A, RRP7A, SLC17A2,
FOXC2, ALPL, EIF1, FBXO21, QTGAL, SLC75A1, IL1RAPL1, DYRK1A, RBM19, STAT2, CD28, FSTL4, OR12D2, HMGCS2, SNX3, PEPD, KEL, DCAF1, CFL1, PLEKHA5, PSD, GLI1, SLC5A12, OPN3, FLJ11710,
RPLP1, FCN1, LRRC61, F2RL3, ENTPD2, NOTCH2NLA, NDEL1, DRD3, DTX3, ARFRP1, NRXN3, LRP1B, LINC01711, MAGEA8, TGS1, TROAP, PIK3R4, RPL7A, UCK2, OGFOD2, LSM14A, NOC4L, BORA, ANKMY1, EPB41L4B,
RNF31, ALK, ATP6V1D, RPL36A, CABP5, C6orf47, IFNA8, DNAJB12, ISCU, LIN7C, MATR3, CARS2, AAGAB, CT62, DEFB4A, KLK10, MRPS22, EDA2R, HTT, UQCRQ, ANKRD26, GSDME, PRR3, DNAJB1, SDHB,
DOCK10, MACF1, PRPF18, RPL41, ACTN2, ARL3, RPS24, TECPR2, GRB10, MDN1, NUP214, NACA, ASRGL1, KAT6A, GNRH1, SHOC2, ASPM, RPL32, SIT1, CASK, MEPE, ZFYVE16, MRPL24, ATP9A, P2RY10,
RPL9, CSTF2, GSTO1, ERC2-IT1, OR7E87P, F13B, SSX3, HS3ST3B1, GSTT2, TECTA, SOX10, NR2C1, SLCO1B1, CXCR6, CHST2, DELEC1, LOC100506571, ARMC8, WHRN, HSD17B10, TIAM1, COLEC11, ATP6AP2, ZBTB39, CIDEC,
CYP27A1, CPA4, APC2, USP53, FAN1, NOX5, USP4, MAN1B1, SETD3, C5AR2, SLC9A7, MIA2, SKIC2, NRG2, GLUD2, ATRN, APOBEC3A, HTR6, PRLR, NIN, PMPCA, EDNRB, CREM, GNG12, TIMM23,
EMX1, ABCA6, SYNE1, HOXB3, IRX5, TESPA1, XIAP, RPS18, CMKLR2, HSBP1, ZBTB44, VDR, LOC100507009, PNLIP, IGHA1, CCDC30, KRT9, GRM1, ALG6, IL21, TRBC2, ENTPD7, PRPF39, KIF17, QSER1
